# CPC006 PC3 24H-e933505-88.8

Organism: Homo sapiens
Source: Enrichr library LINCS L1000 Chem Pert
Set type: genes differentially expressed after treatment with a drug or compound
Resource: https://clue.io/

Up-regulated or higher (19):
ACSBG1, ADH5, ATXN2L, CACNB2, CENPS, CETN1, CRY2, CYB5R2, EDA, FLJ42627, HLA-DRA, HTR5A, MOG, P2RY13, PPP2R5D, PWP1, SNCA, ZNF821, ZNF83

Down-regulated or lower (5):
- ARHGAP33 (Rho GTPase activating protein 33)
- BAHD1 (bromo adjacent homology domain containing 1)
- GAP43 (growth associated protein 43)
- GDPD5 (glycerophosphodiester phosphodiesterase domain containing 5)
- KIR3DL1 (killer cell immunoglobulin like receptor, three Ig domains and long cytoplasmic tail 1)
